Crizotinib (hydrochloride)_LoVo
Homo sapiens, Harmonizome dataset Tahoe Therapeutics Tahoe 100M Perturbation Atlas

Crizotinib (hydrochloride) perturbation in LoVo cell line (Tahoe Therapeutics)

Set type: drug perturbation
Association: gene-drug perturbation associations by differential expression of gene following drug perturbation
Measurement: gene expression by RNA-seq

Increased expression (100):
HNRNPA1, PABPC1, TPT1, HSPA5, HSP90B1, KRT18, EEF2, CANX, RPL4, MYH9, RPLP0, DSPP, SPTBN1, FAT1, RPL7, KCNK1, ITPRID2, SHROOM3, PPP1R15A, TSPAN8, NPM1, GCNT3, LOC105378220, LAMB3, RPS4X,
RPS23, RPS27A, PGK1, EIF1, LDHA, UBC, EZR, HSPA8, RPL14, ERO1A, PDIA4, P4HA2, RPS12, EIF4B, SPTAN1, PRELID2, NCOR2, RPL13A, TMF1, LMO7, KRT8, P4HB, HDLBP, CTNND1, HLA-E,
ATF4, MACF1, GFPT1, PTPRR, TNIP1, P4HA1, RPL27A, GDF15, KLF5, DSCAM, ELF3, BACE2, YME1L1, SORL1, RPS3, CALU, AREG, RSL1D1, LGR5, EEF1G, OS9, EIF4A2, MAP2K1, MGAT5, ACTN4,
RPL11, CDPF1, MKI67, GOLGA3, CALR, BHLHE40, ARGLU1, MLEC, RRBP1, LIMA1, KDM7A, RPS17, ZC3H11A, EGFR, BMP4, RPL36A, KLF6, AARS1, RPL3, FRMD5, PTMA, RPS8, CEACAM5, KDM3A, ACBD3

Decreased expression (100):
THSD4, SLCO1B3, SLC7A11, EPS8, SLCO1B3-SLCO1B7, POTEF, GAPDH, FLNB, ARIH1, PTPRK, AHCYL2, MYOF, PTPRG, TMSB10, ITGA6, PPP3CA, MSI2, TC2N, CD55, COG5, CDC42BPA, TXNRD1, ANXA2, IMMP2L, RIMKLB,
P3H2, ARHGAP26, RNF213, DDX60L, IARS1, TRIM2, UBE2H, CYSTM1, MX2, RIGI, MX1, MON2, ACTG1, PRSS3, STAT1, EGR1, GMDS, NF1, TSC22D2, SLC38A2, SMC4, SPINK13, CARMIL1, WARS1, FER,
CATSPERB, OXSR1, ROCK2, RAP1B, ANKRD11, GPHN, PSME4, BPTF, SP100, TAS2R14, LAMA4, AP3B1, FAF1, RFX3, FBXW7, TCERG1, UBE2E2, EXOC4, SREK1, PDE4D, DSG3, PELI1, ZC3HAV1, TBC1D8, ASCC3,
RTN4, PLSCR1, PKM, RAD51B, MTHFD1L, ETNK1, VPS13B, MAML2, KMT2E, SRPK2, EIF4G3, BAIAP2L1, ASNS, TBL1XR1, PALLD, MYO1E, LRBA, PPP1R9A, ZCCHC7, PCDHB16, RANBP17, PHF14, CPEB2, AGAP1, SIPA1L1
